Set: HNF4A knockdown 96h HEPG2
Species: Homo sapiens
Database: Enrichr library L1000 Kinase and GPCR Perturbations
Set type: genes differentially expressed after knockdown, knockout, mutation or overexpression of the named gene
Resource: https://clue.io/

Up-regulated or higher (300):
TIGD6, DTNA, RAB11B, CUL3, MEPCE, CLCN4, APC2, SPIN2A, SMG6, VENTXP1, ZNF549, WSCD1, KIF25-AS1, MCF2, LOC441204, ADH7, WAPL, ANKMY1, SPAM1, MAGEB4, HES1, ASMTL-AS1, ZNF780B, TRPC5, CA5B,
RRAGB, RPL7A, ACOX1, MAPK4, OR1F2P, PCDH11Y, SCIN, ARVCF, FAM90A1, GIP, IL17A, GPM6A, MTNR1B, PACS1, DTNB, CCDC181, CPEB3, ASTN1, TAS2R14, CFAP74, FN3K, CFAP44, SCRN3, IQCK, RPS4X,
TRPC7, DUSP21, TBR1, PAX4, CNOT4, CCT8, GAD2, RPS24, GPR37L1, CCDC22, NEUROG1, LPAR4, SMNDC1, H4C4, DNM2, FRMPD4, CACNA1G, WNT3, GLRA1, GRM7, RPL6, CDH8, IQCE, PIK3C3, MIP,
TMEM243, H2BC13, PHLPP1, RBMXL2, GPX5, C3orf36, IFNA6, SLITRK3, EPN2, EEF1G, ITSN1, NLGN3, ADRB3, PARP11, PPARD, PSMB1, GOLGB1, GRIK5, CSPG5, CRISP1, RORB, VRK3, TBX1, CDX4, PAX2,
TRIM3, GUCY1A2, ACTR8, ZKSCAN5, PAX1, RPS10, CFAP46, KCNV1, UPF1, CTNND2, CYP2A7P1, PPP4R4, TRIM62, NPY2R, LPAL2, PCDHGC3, PLA2G2E, TDG, PRDM16, ZSCAN2, GP5, PIK3R4, SYNJ1, KCNJ10, GRM5,
ZNF614, IL3, GUCY2F, RPGR, MAU2, ABHD8, ETFB, INHA, KCNK13, RNF8, LENEP, RPL27, LGALS13, EPPIN, ARL15, EPB41L5, MTNR1A, NEUROG3, CAPN10, SIRT4, EXOC2, NDOR1, SIGLEC8, OR2H1, DRC3,
POU4F3, SACK1E, PFKL, H3C1, ZNF205-AS1, PPP2CA, FBXO42, SLC4A5, KCNE2, RGS6, HCRTR2, TRAPPC10, H1-6, KCTD14, KCND3, ZNF34, MAML3, SCN2A, OR2J2, ADAM5, DYNC2LI1, WHRN, BARX2, ZER1, TAF6L,
SLITRK2, H2AC15, KCNQ2, PREP, TUBB7P, RFX3, EMC1, H3C12, SHCBP1L, CDADC1, DPP3, PSG11, TNP2, RFX1, IFNA1, SLC8A1, EDDM3A, SRSF11, DLGAP1, SETD4, LRRC8B, CEP41, EPHA5, DCC, OPN1SW,
ZNF215, LINC03124, GPR137, GCC2, TRIM46, ZBTB7A, LOC51145, STK24, ULK1, IQCH, USP33, RNF17, GNAT1, CERNA1, ZNF235, HES2, GRIP1, GRM8, AANAT, LAMA1, CCDC28A, MUSK, EED, OPHN1, PDYN,
ZBTB24, DNAJC28, GAD1, DPF3, CRYBB1, GPR75, PSORS1C1, IFT54, CCDC30, PSMD5, CYP2U1, HOXB8, MED14, SPINT3, RXRB, WWP2, CPLANE1, OR2B6, CADPS, PHF24, LOC100130741, PDHA2, SOCS2, SGSM2, MAP9,
SUGP1, ATXN3L, GRIA1, NRXN2, H2AC4, OSBPL7, PRMT7, HCG9, CALCR, SLC25A14, LSM4, TRMT44, PSKH1, FAM204A, PLCH1, ADGB, OR7C1, GLRB, DCAF4, ROCK1, GRIK1, SAMSN1, ANO2, ADAM3A, OTOF,
MBD2, TGFB2, BTRC, LOC57399, THRA, VPS41, SUPT7L, CFAP43, AMELX, CNNM2, ZNF613, ADGRB3, RPL13A, POFUT2, INSL6, SPRR3, OTUD7B, TACR1, SPAST, BRS3, GDF15, FRMD4A, ADAM7, MTUS2, TTF1

Down-regulated or lower (300):
TNXB, HNF1A, OSGIN2, ANXA4, PLD2, HIRIP3, MVK, IHH, APOL6, SLC25A23, TMCO1, TOMM70, LILRA1, GIPR, UNC119, CAPN11, RCE1, PHC3, ZNF76, GJA8, HRH2, PTENP1, STX4, SGCB, PRSS53,
ETV3, ASIC4, THOC5, STIMATE, LOC644450, KIR2DL2, SLC24A1, TREX2, SPTB, SIGLEC5, GATA2, JRK, BCL7C, SETD2, NFYA, GUCA1B, HNF4A, PSME1, TYROBP, IGSF9B, MYEF2, BEST1, TMSB4Y, SLC66A1, SLC12A4,
OCLM, GEMIN4, NIPSNAP1, TRAPPC9, FAM66D, LOC730227, S100A13, STRN, IFT46, BMP1, DHRS12, ATXN7L1, CPLX2, GNS, RNF11, SLC22A13, ATP6V1C1, EDEM1, HMGXB3, ARHGEF11, ZNF280A, SQSTM1, PLCB2, PTPN1, FGF6,
UBA7, RUNX2, KRTAP5-8, E2F4, CNGB3, DARS2, SGCD, INSRR, TAP2, GIT2, XYLB, IDI2-AS1, CR2, HOXC13, GRIP2, ELK4, E2F1, NAGLU, RPL23AP53, NFKB1, EGFR, PYCR1, MBD3, ARHGEF16, LMTK2,
ERICH1, PRR34, IRGC, IPO8, KRT32, HFE, PACS2, SLC68A1, TCP10L3, SLC2A6, SLC5A2, FOXP3, CEACAM3, ASF1B, KSR1, HCFC1, RMND5B, FGF3, ALS2CL, S100A12, SPG21, ENTREP3, C13ORF41, FCAR, RENBP,
NHEJ1, ERBB3, HNRNPU, PILRA, LHX5, EXOG, NAALADL1, KAT6A, AVPR2, CEMP1, CASZ1, AKIP1, CEP131, KIF17, CD22, NUP188, MMP14, ULBP2, ENTPD2, SFT2D2, SMAD9, SUN2, ZNF710, KDM4C, TMEM14A,
SEC24C, CASR, HSPB1, FANCC, BIRC5, KRT3, CABIN1, CDC25A, SDC1, POLG, DHFR, CLCNKB, ETV7, NKX6-1, KARS1, PIGO, TRIM15, NECTIN1, RAPSN, NCKIPSD, SLC49A3, ALOX12B, ZSWIM8, PGGT1B, SNTB1,
ZNF460, MPP3, GHSR, MTHFS, FAM53B, ACTR5, ATF7, IGHA1, DELE1, NAT8B, NEUROD4, LILRB2, GABRR2, MTMR8, PSPN, ATP6V1B2, SPTBN5, SLC19A1, NONO, IST1, CYP2D6, MPST, B4GALT2, TIMELESS, IDH3B,
WDTC1, IFT122, PVT1, TMEM106B, LY6G6C, ITGB8, CDC25C, GAB1, NUDT7, INKA2, S100A5, ALOXE3, MYH15, CENPO, STMN1, CYP20A1, CACNA1I, C22orf46P, FUT5, ACKR2, GRIN2C, SFSWAP, NENF, PRKACG, NSD1,
MLLT10, UCN, CPNE3, SCN5A, PRDM11, PTPN12, CHAT, SMIM2, PRR14, GNPDA1, ANKHD1, ARHGEF5, LOC100288594, SGF29, PHOX2A, CRYGC, RDH5, ZNF768, APEX1, KRT33A, SEC14L4, OPRD1, RASA3, LILRA5, HCG26,
DENND4B, TCF3, TMEM177, LILRA3, ADAMTS13, SLC22A6, TRGV5, KCNH1, IP6K1, MBTPS2, NOCT, NAA38, SHMT2, ADPRM, PLA2G3, HTR1D, KCNK7, TONSL, TGFBR1, TOP3A, TMEM109, PDE8A, JAK3, EIF4EBP2, ACADVL,
PSMB9, RPS15A, ARR3, MGAT5, TBPL1, DNA2, GTSE1, KDELR2, FUS, SMARCC1, DLG1, CCHCR1, TTC38, CYB561D2, MEF2D, PPP4R1, CDCA3, COA7, GRAP2, KLHL1, GTF2I, KRT33B, SLC39A2, PKMYT1, HDGF
